Gene set: JUN DOMNEG MOUSE GSE6850 CREEDSID GENE 1505
Species: Mus musculus
Database: Enrichr library TF Perturbations Followed by Expression
Study: GSE6850
Set type: genes differentially expressed after knockdown, knockout, mutation or overexpression of the named gene
Resource: http://www.ncbi.nlm.nih.gov/geo/

Up-regulated or higher (154):
Selenbp1, Acadvl, Asl, Slc25a39, Rbp4, Abcg2, Hgfac, Gpt2, Hadhb, Bhmt, Ppp1r3b, Pnpo, Phyh, Hpn, S100a9, Afm, C8a, Uqcrb, Mat1a, Igfbp4, Got1, Cbr3, GVINP1, Gstp1, Ttpa,
Apoh, Tmem176a, Pon1, Serpina6, Slc38a4, Hadh, Gamt, Atp5f1b, Apoa1, Etfb, ADH1A, Msrb1, Alas1, Upp2, Apoe, Pgrmc1, Ldha, Vkorc1, Scp2, Ugt2a3, Lpin1, Herpud1, Sardh, Akr1a1, Errfi1,
Esd, Cfhr1, Apoa2, Tat, Arg1, Agt, Atp5mc1, Chdh, Pzp2, Slc2a2, Etnk2, Gls2, Apoa5, Slc38a3, Ahsg, Ppia, Etfa, Sord, Nnmt, Glud1, Apof, Gc, Sds, C4bp, Apoc1,
Abcd3, Atp5mc3, Ak2, Pck1, Mgst1, S100a8, Tff3, Stard10, Coxfa4, Ugt1a10, Ttc39c, Aldh9a1, Aldh1a1, Bnip3, Cyp2e1, Fdx1, Tmem176b, Uox, Il5, Cstb, Glrx5, Gpt, Acox1, Ttr, Cat,
Fbp1, Tdo2, Fmo5, Etfbkmt, Idh1, Pipox, Serpinf2, Cebpb, Por, Ephx2, F2, Cth, G0s2, Cyp7a1, Ehhadh, Hmgcs2, Cpt1a, Ambp, Arhgef26, Man2a1, Apoc3, Hsd17b4, Decr1, Saa4, Hpx,
Gsta1, P4hb, Sephs2, Slc27a2, Lamp1, Azgp1, Aass, Retsat, Klf15, Acadm, Acsl1, Alb, Rbp1, Ubd, Ahcy, Nme2, Egr1, Serpind1, Gsta2, Hp, Pah, Slc25a20, G6pc1, Sec61g, Cbr1,
Gys2, Acaa2, Rplp1, Serpinc1

Down-regulated or lower (334):
Rpl23a, Ang, Hpd, Fgl1, Slc25a47, Lgmn, Parp9, Cks2, Anapc13, Phb2, Creg1, Atp5po, Glo1, Slc10a1, Nop10, Hsd17b6, Nudt7, Rpl36, Lipc, Rps21, Plg, Rack1, Pcbp1, Gapdh, Elovl3,
Tfr2, H3f3a, Abcb4, F13b, Sem1, Tbcb, Pnp, Rpl18, Rpsa, C1qbp, Rpl36al, Rpl36a, Rpl19, Ranbp1, Sqstm1, Hsp90ab1, Steap4, Arrdc3, Tmem147, Serpina7, Rpl27a, Naxd, Gclm, Ugp2, Tars1, Elovl5,
Rnase4, Creb3l3, Rpl21, Hsd17b2, Rpl6, Qdpr, Pfn1, Rps28, Fasn, Clec7a, Actg1, Psma2, Lgals3bp, Rida, Gbp2, Ndufa6, Hacl1, Kyat3, Bms1, Gldc, Txndc12, Tuba1b, Cxcl10, Rpl35, Cyp27a1,
Rps14, SAA3P, Calr, Isg15, Pebp1, Chmp2a, Evi5, Rpl5, Cct6a, Tceal9, Cct5, Aqp9, Plac8, Sumo2, Insig2, Aamp, H1f2, Bhlhe40, Tmem205, Prpf19, Hint1, Naca, Rps7, Rtp4, Ccs,
C9, Chchd10, Ube2c, H2ax, Pgk1, Rpl11, Cyp8b1, Ndufs7, Rpl26, Hax1, Acly, Lgals3, Gstm2, Eef1b2, Pcna, Cp, Actb, Fdps, Cdc20, Proc, Fabp5, Rps15, Neat1, Igf1, Saa1,
Psmc4, Eif3k, Crp, Fxyd1, Pgd, Ptges3, Psap, Idi1, Dbp, Derl2, Haao, Lamp2, Hnrnpf, Rps24, Tle5, Tmsb4x, H2az1, Rpl13, Timm23, Higd1c, Glul, Gbe1, Rpl8, Nhp2, Hrg,
Capza2, Fga, Hspa5, Ppp1ca, Lactb2, Nsfl1c, Atp5mf, Ephx1, Srsf5, Pabpc1, Rps27l, Rpl4, Snrpe, Eif4a2, Apoc4, Rpl12, Csrp3, Saa2, Hsd17b12, Commd3, Rpl7, Ero1a, Gpam, Vamp8, Ly6e,
Aldob, Atp1b3, Slc40a1, Irf7, Cd74, Lpl, Hnrnpab, Edf1, Hspd1, Orm1, C2, Csad, Enpep, Ethe1, Abcb11, Rplp0, Chchd2, Rplp2, Npm1, Fmo1, Gpx4, Csrp2, Naa38, Rgn, Atp5pd,
Pnpla7, Lsm4, Ifi30, Vcp, Myl6, Ebp, Maob, Ly6d, Gclc, Paics, H3f3b, Sult1a1, Tm7sf2, MT2A, Tgm2, Plin2, Mmadhc, Ccnb2, Xbp1, Rps2, Nfkbia, Eif3d, Ppa1, Comt, Lrg1,
Rpl9, Rps19, Slc22a1, Orm2, URAHP, Irgm1, Rps23, Cfl1, Psma6, Rps27a, Aqp8, Fetub, Gm2a, Hspa8, Sdf2, Gstm1, Rpl10a, Ifitm2, Prelid1, Fau, Cd5l, Rps26, Asgr1, Fgg, Khk,
Rps4x, Hmgcs1, Litaf, C6, Ptma, Oat, Ndufb9, Kpna2, Pygl, Park7, Gng5, Me1, Cyp1a2, Rsad2, Cd81, Rps12, Eif4a1, Cox5b, Igfbp1, Cdc34, Tma7, Mlxipl, Tm4sf4, Mad2l1, Rpl28,
Pgam1, Fmo3, Xist, Cox6a1, Rgs16, Serpinf1, Manf, Rpa1, Atp5mk, Serpina10, Tcp1, Thrsp, Lcn2, Eif3i, Gstk1, Gbp7, Ctsb, Gsto1, Snrpd2, Rps5, Rpl18a, Tmco1, Bcap31, F12, Hsp90aa1,
Tkt, Rps15a, Pigq, Gabarapl1, Anapc5, Morf4l2, Hsp90b1, Rpl27, Eif3f, Rbbp7, Psmd6, Serpina12, H2bc4, Itih2, Rpl23, Ifit3, Rps8, Lgals9, Lect2, Hnrnpa3, H1f0, Mid1ip1, Aldoa, Hopx, Cbs,
Rpl3, Inmt, Lilrb4a, Aox1, Rps20, Rps29, Snhg8, Ndufa8
